# FLI1 KD HUMAN GSE27524 CREEDSID GENE 1600 DOWN

Organism: Homo sapiens
Source: ChEA3 benchmark signatures
Content: genes that go down after a single transcription factor is knocked out, knocked down or overexpressed (GEO study)

Genes (206):
ABHD3, ABHD6, ADGRG2, ADRB3, AEN, ARC, ARHGAP11A, ARHGAP19, ASF1B, ATAD2, AUNIP, AURKB, BCL11B, BID, BIRC5, BLM, BORA, BRCA1, BRCA2, BUB1B, C7, CALCB, CCDC86, CCNA2, CCNB1,
CCND1, CCNF, CDC20, CDC25A, CDC45, CDC6, CDCA3, CDCA8, CDH8, CDKN3, CDT1, CENPE, CENPF, CENPI, CENPM, CENPN, CENPU, CEP55, CEP72, CER1, CES1, CHAF1A, CHAF1B, CHEK1, CHEK2,
CHRNA5, CLDN1, CLSTN2, CNTNAP2, CPB2, CSPG5, CTSV, CUTC, CXADR, CXCR4, DAB1, DAPK1, DCLRE1A, DCLRE1B, DEPDC1, DKK2, DLG2, DLGAP5, DLX5, DNA2, DTL, E2F1, E2F8, ECT2, EEF1E1,
ENO2, EPB41, ERCC6L, ESPL1, ETS2, EXO1, EXOSC9, FLI1, FOXM1, GFRA2, GINS1, GINS2, GINS3, GINS4, GNA14, GTSE1, GYG2, HELLS, HJURP, HMMR, HOOK1, IL1RAP, KIF15, KIF20B, KIF22,
KIF23, KIF2C, KIF4A, KMO, KRT17, LMNB1, LMO3, MAD2L1, MARCHF1, MCM10, MCM2, MCM4, MCM5, MKI67, MNS1, MYBL2, NCAPH, NCKAP1L, NDC1, NEIL3, NEK2, NEMP1, NKX2-2, NPY, NPY1R,
NPY5R, NR0B1, NUDT1, NUDT15, OIP5, ORC1, ORC6, PADI2, PARPBP, PBK, PCDH8, PDSS1, PECR, PEG3, PENK, PIMREG, PKMYT1, PKP1, PLK1, PLK4, PLS1, PMCH, POLA1, POLE2, POLQ,
POLR3K, POP1, POU1F1, POU4F1, PPAN, PPP1R1A, PRC1, PRIM1, PRKCB, PTGER3, PUS1, RAD51AP1, RAP1GAP, RCOR1, RFC3, RFC5, RHOH, RNFT2, RPP25, RRM2, RRP9, RUBCNL, SHISAL1, SKP2, SLC24A3,
SLC29A1, SLC5A6, SLC68A1, SLCO5A1, SMC2, SORD, SPAG5, SPC25, STEAP1, SUV39H2, TACC3, TBC1D5, TEAD4, TFEC, THEM6, TMSB15A, TPSAB1, TPSB2, TRIP13, TRPM4, TSPAN8, UBE2S, UTP20, UTS2, VRK1,
WDHD1, WDR76, XAGE1B, XPO4, ZBTB16, ZNF239
